ZBTB21
Homo sapiens, Harmonizome dataset CM4AI KOLF21J CRISPRi Gene Perturbation Atlas

zinc finger and BTB domain containing 21.  (NCBI Entrez Gene Database, 49854)

Set type: gene perturbation
Association: gene-gene perturbation associations by differential expression of gene A following perturbation of gene B
Measurement: gene expression by RNA-seq

Increased expression (201):
NPR3, ESX1, RHCG, SLC30A4, FABP4, SSTR5, SPEM1, ST6GALNAC1, OTUD6A, FOXR1, AADACL4, FGL2, DNASE1L2, CD160, BDKRB2, ASB4, PROX2, SIRPB2, ELSPBP1, TRPV5, OTOF, TMEM121, SETSIP, SP6, HAND1,
DEPP1, ACRBP, TPRX1, ELL2, SOWAHB, CCDC30, SPATS1, DEFB124, ZNF618, TMEM71, SLC7A13, OR51L1, SELP, CX3CR1, PGAM4, SPINK6, OR52E5, CACNA1S, GOLGA7B, OR51B5, IL31RA, MS4A5, SYT15, PCDHB11, MAP1LC3A,
OVOL3, LEF1, ASIC3, LRRC71, S100P, SPDYC, CCDC121, KCNT1, TBX5, TBX3, CDC7, SPC25, COX4I2, MYBPHL, MYO7B, USP29, ZNF208, VWA5A, OR8A1, ANKRD22, CCDC116, NTRK2, FOXD4, RAB44, CD300LG,
PTTG2, GATA2, TAS2R3, RNF151, FAM228A, PCDHGC5, LOC124901872, PLA1A, FBXO40, CYP24A1, ELOVL5, CDCA4, LENEP, KCNV1, FGG, ANKRD20A1, TEKT2, CYSLTR1, PCP2, C2orf66, NPBWR1, CFAP97D2, TRIM50, FOXE3, MUC13,
LINC02268, SLC17A8, SERPINB3, KCNA1, IL26, ADAM18, GBX2, DNPH1, PHACTR3, NLRP14, ROS1, HMGB4, TEKTL1, CDH17, DLX6, NT5C1B, CATSPERH, AKR7A3, RGS4, CDH22, SPATA31E1, SPATA31A1, OR6B3, CIB4, DMRTC1,
DIPK2B, CD8A, LAMP5, CHAD, AQP1, DNAAF6, CCDC166, SLC34A1, IRX4, SERPINC1, GASK1B, SHISA3, ADAMTSL5, TRAF3IP3, VPS37B, PADI6, CYP2C19, GLT6D1, PATE2, PCDHGB2, A3GALT2, LRRC46, CCL27, TCEA3, POLD4,
EBLN1, EFCAB3, CIBAR2, PLA2G4E, NPAS2, HHIPL2, STMND1, TMEM186, HSPB9, ZMYND19, SERPIND1, SERTM2, DDX47, PCDHA6, GPRC5D, UNG, SPOPL, ZNF732, SPNS2, AZGP1, KCNE2, IGDCC4, FBXO27, NT5DC3, SDF4,
CAPN1, GARIN5A, B9D2, ZNF844, GTF2A1, NCKIPSD, SPINK1, CASP9, RAB17, SIRT5, UBALD2, UFSP1, EIF5AL1, SULT4A1, SV2C, MTARC2, NEK2, CRLF1, TMEM265, SHISAL1, POU6F1, UCK2, NET1, MOSMO, VRK1,
POC1B-DUSP6

Decreased expression (96):
PAX7, IL12RB2, TRHDE, SPIN3, AVP, TAB1, C1QL3, PADI3, BPIFC, DISP2, CELA2A, ZNF534, SPSB2, SET, MIXL1, HGF, PCDHB4, ARPIN, ZNF792, EQTN, SHE, HYPK, AGTR1, TCP11L2, ARHGEF25,
CYP4A22, GATA3, PRRX1, OR51M1, KDF1, RSPH4A, TMOD1, CES4A, HARS1, NUP58, SMIM17, MIGA2, MRPS17, ZNF417, SFTA2, TAF7L, CFAP299, ANKRD62, TMPRSS4, APOH, EIF5A2, MYH3, ARR3, CPSF4L, RAG2,
MFSD11, AKNAD1, CHCHD4, TXNDC15, FRAT2, APOOL, ZNF653, HIGD1C, ATXN7L1, RHOJ, NUTM1, HEBP1, PRDX6, PABPC1L, PPP1R14B, LMTK2, ACTG2, GPR176, KBTBD3, BORA, SLF1, NBPF14, SFRP2, CRIP2, ARID2,
FKBP10, PCDHB13, CFAP70, TOP1MT, COL12A1, H3C6, TTC17, CAMK2N2, COA1, TRAF5, MFAP1, NOD2, CFAP157, ZCCHC9, F2RL2, CLDN14, GNAT2, USP10, SLC27A5, TMBIM1, CGGBP1
